BRD-K67090914
Homo sapiens, Harmonizome dataset LINCS L1000 CMAP Chemical Perturbation Consensus Signatures

Set type: small molecule perturbation
Association: gene-small molecule associations by differential expression of gene following small molecule perturbation
Measurement: gene expression by L1000 assay

Increased expression (38):
P2RY1 FAM222B ZDHHC6 TCTA ACRV1 FBXW7 OR2B6 MAP2 RUFY3 MC4R LRP2BP DOCK3 POPDC2 DCUN1D4 MLXIP PLA2G5 CYP2R1 XIAP BBOX1 FXYD6 HAVCR1 SCRG1 DTNA AGMAT SATB2
C11orf71 SCN4A ITGA7 MAPRE2 LRRFIP1 KLF7 PEAK1 MIR9-1HG CEP112 LMO3 DHTKD1 PMS2P5 DNTT

Decreased expression (59):
- SPDEF (SAM pointed domain containing ETS transcription factor)
- CORO1A (coronin 1A)
- SYNGR3 (synaptogyrin 3)
- NDST4 (N-deacetylase and N-sulfotransferase 4)
- KISS1 (KiSS-1 metastasis suppressor)
- DLK1 (delta like non-canonical Notch ligand 1)
- TFF1 (trefoil factor 1)
- CD14 (CD14 molecule)
- SLC39A1 (solute carrier family 39 member 1)
- GASK1B (golgi associated kinase 1B)
- MAF (MAF bZIP transcription factor)
- MAPKAPK2 (MAPK activated protein kinase 2)
- CD96 (CD96 molecule)
- TOR1A (torsin family 1 member A)
- BASP1 (brain abundant membrane attached signal protein 1)
- TXNIP (thioredoxin interacting protein)
- GZMH (granzyme H)
- CD163 (CD163 molecule)
- IL12RB1 (interleukin 12 receptor subunit beta 1)
- KRT15 (keratin 15)
- PIH1D1 (PIH1 domain containing 1)
- SSR2 (signal sequence receptor subunit 2)
- WDR70 (WD repeat domain 70)
- KLRC3 (killer cell lectin like receptor C3)
- CXCR6 (C-X-C motif chemokine receptor 6)
- NCKAP1L (NCK associated protein 1 like)
- MACROH2A2 (macroH2A.2 histone)
- FAM149B1 (family with sequence similarity 149 member B1)
- KRT19 (keratin 19)
- EXOSC7 (exosome component 7)
- DENND2D (DENN domain containing 2D)
- PLD1 (phospholipase D1)
- PARP1 (poly(ADP-ribose) polymerase 1)
- MC3R (melanocortin 3 receptor)
- GRAP2 (GRB2 related adaptor protein 2)
- SOX10 (SRY-box transcription factor 10)
- UBE2Q1 (ubiquitin conjugating enzyme E2 Q1)
- SIAH2 (siah E3 ubiquitin protein ligase 2)
- SLC2A3 (solute carrier family 2 member 3)
- PGCKA1 (PDCD10 and GCKIII kinases associated 1)
- ZNF556 (zinc finger protein 556)
- SLC11A1 (solute carrier family 11 member 1)
- ROBO1 (roundabout guidance receptor 1)
- LCP1 (lymphocyte cytosolic protein 1)
- RRAS2 (RAS related 2)
- IGFBP4 (insulin like growth factor binding protein 4)
- TMPRSS4 (transmembrane serine protease 4)
- AOAH (acyloxyacyl hydrolase)
- COL7A1 (collagen type VII alpha 1 chain)
- HTR1B (5-hydroxytryptamine receptor 1B)
- FOXA2 (forkhead box A2)
- TFAP2C (transcription factor AP-2 gamma)
- STAT5B (signal transducer and activator of transcription 5B)
- TP63 (tumor protein p63)
- XCL1 (X-C motif chemokine ligand 1)
- PERP (p53 apoptosis effector related to PMP22)
- WNT5A (Wnt family member 5A)
- MYDGF (myeloid derived growth factor)
- TGFBR2 (transforming growth factor beta receptor 2)
